Organism: Homo sapiens
Source: Enrichr library L1000 Kinase and GPCR Perturbations
Set type: genes differentially expressed after knockdown, knockout, mutation or overexpression of the named gene
Resource: https://clue.io/

Up-regulated or higher (300):
AAK1, AAMDC, ABCB9, ABL2, ADAMTS20, ADAMTS6, ADGRV1, ALMS1, ANKLE2, ANKMY1, ANKRD12, ANP32A-IT1, AP4E1, APBB1IP, ARL15, ARSB, ATP6V0A2, ATP6V1C1, BBS9, BMP3, BPESC1, BTBD7, C2CD3, C5AR2, CCDC144A,
CCDC33, CCDC85B, CD28, CDH9, CELSR1, CERNA1, CFAP43, CHRNB4, CLCA3P, COPA, CPSF4, CSNK1G1, CTAGE1, CYCS, CYP2F1, DAGLA, DELEC1, DGCR2, DMC1, DOC2A, DOCK5, DOHH, DRD3, DUSP11, EDA,
EDRF1, ELAVL2, EPB41, EPB41L4A-DT, EPHA5, ERAP1, ERN1, ESS2, EXOSC1, EXOSC2, F2RL3, FAM204A, FARS2, FBXL12, FBXO38, FBXO4, FCGR1A, FEZF2, FGF8, FKRP, FLJ13224, FLJ21369, FSCN2, GADD45A, GALR1,
GARNL3, GCM2, GDNF, GH2, GLRA3, GNL3L, GNRHR, GOLGA6A, GP5, GPATCH2L, GPC1, GPR157, GPR4, GRIP1, GRM7, GTPBP10, GUCY1A2, H2BC17, HCN4, HCRTR1, HOXD9, HPS1, HRH4, HS3ST3B1, HTN3,
IFNA2, IFNA5, IGF2R, IGHMBP2, IKBKB, IL12B, IL17A, ILF3, IMPG1, ISG20L2, ITGB1, KCNV1, KIR3DS1, KLHL20, KNL1, KRIT1, KRTAP4-7, LAMB4, LCOR, LINS1, LOC100130331, LOC100507164, LOC389906, LOC57399, LOC729164,
LPAL2, MANBA, MAP2K5, MBTD1, MCM3AP, MECOM, MED14, MED18, MGC13053, MGC2752, MINDY2, MIP, MIR600HG, MLLT10, MLNR, MMP1, MMP26, MMP27, MOCS3, MR1, MRE11, MRPS12, MTFR1, MTNAP1, MTRF1,
MYEF2, MYO7B, NDUFAF7, NF1, NIT1, NMBR, NPC1, NPHP1, NPVF, NPY2R, NR5A1, NXPH4, OPA3, OR2B2, OR2B6, OR2J2, OR7E24, OSBPL7, OTOR, PAK1, PCDH11X, PCDHB17P, PCNX1, PCNX2, PCYT1A,
PDCD11, PDE12, PHKA2, PI4K2A, PIK3R4, PIWIL2, PLA2R1, PMCHL1, POFUT2, POLRMT, POU2F3, PPEF2, PPIP5K1, PPP2CB, PRDM10, PRKAG2, PRKN, PRO2012, PSG1, PSG2, PTCH2, PTPN12, QSER1, RAG2, RAVER2,
RBM48, RBMY2FP, RBPJL, REL, REV1, RFPL1S, RHEB, RNF17, ROBO4, RORB, RPL10, RPLP1, RPS14, RRN3P1, RSF1, S1PR5, SCAI, SCAND2P, SCRN3, SH2D3A, SLC25A6, SLC2A4, SLC35E1, SLC49A3, SMAD5-AS1,
SMIM2, SNRNP200, SP2, SP3P, SPATA6L, SPICE1, SRD5A3, STAM2, STMN3, SUPT20H, SUV39H2, TAS2R7, TAS2R8, TEX15, TEX41, THOC5, TIAM2, TLX2, TMLHE, TOX4, TP53AIP1, TRIB1, TRMT44, TRPC5, TRPM3,
TSC22D2, TTC17, TTTY2, TUBGCP4, UBE2L6, UBE3A, ULK4, URI1, USP34, UTS2, VEZT, VN1R1, VPS13B, VPS41, VPS50, VRK3, WDR74, WHRN, WRNIP1, XCR1, XRCC6, YIPF4, YTHDC2, ZBTB3, ZCCHC4,
ZNF141, ZNF157, ZNF214, ZNF221, ZNF224, ZNF225, ZNF234, ZNF34, ZNF355P, ZNF362, ZNF44, ZNF442, ZNF460, ZNF473, ZNF480, ZNF484, ZNF549, ZNF550, ZNF614, ZNF695, ZNF701, ZNF74, ZNF780B, ZNF79, ZXDB

Down-regulated or lower (300):
REEP4, RHOA, TAF6, MED8, ASIC4, FANCC, RRP8, CACNA1S, AOC4P, LSM14B, IL16, ZNF24, GTSE1, EPB41L2, CFAP410, RPL24, KIF1C, FAM66D, KSR1, CROCCP3, TNNT2, WDTC1, LIMK1, TIMELESS, ACTL7B,
ARR3, KLF17P1, BOK, SLC12A3, NDST2, KCNA3, CENPA, RPS23, GSK3A, EPHA1, CCNK, PFN1, LENEP, AKAP4, RAB28, EIF4E2, PLD2, BUB1, SMAD9, CZIB, PLEKHM2, LDB3, HGC6.3, PRUNE1, SMYD5,
FEV, HJURP, RAD54L2, ATP13A2, SGCA, ETFB, CACNA1I, ULBP1, LUC7L2, DIABLO, CDK7, RPL39L, ABCG4, TNP1, CASR, HTR1D, NAA80, PSPN, FKBP8, MGAT1, TCOF1, KLK14, PRR14L, AQP7, PMM2,
CHRNE, ZFYVE9, TBL1Y, CCDC30, RAP2A, TNK2, RPL27, PRDM8, IGHG1, PLAA, HRH2, COASY, NKIRAS2, REEP2, KIFC3, TMEM11, CYLD, SPECC1L, LY6G6E, POLR3D, DEFB126, HOXC13, NRF1, TP53BP2, CBX8,
MTA2, USP22, WNT8B, MKRN2, KIF2C, DNAJB12, VIPR2, HTR6, ARMC8, NKX6-1, FTCD, NEK1, PFKFB4, TRMO, BRAP, SHCBP1L, SORBS1, SENP6, LOC644450, PRDM16, RPS3A, PIGQ, MAX, FGF23, CBX5,
SCN5A, SF3B3, MYCNOS, PTTG3P, PYGO1, LUZP2, CGGBP1, DKKL1, GRIP2, FGF6, NOC4L, TMEM115, DOK3, ADAM20, ATAD5, NDUFAF5, TRAIP, SRC, CFL1, FNDC8, RPS29, RBP3, MGAT5, PSMB5, TACC1,
MRPL19, CDC25A, QRICH1, SIT1, LRRC75B, ARFRP1, ALG3, NRBP1, NPHS1, BTD, MRPS14, ZNRF4, SLC22A6, HNRNPA1, ARFIP1, IBA57, RPL15, HNF1A, SLC66A1, SEMA4G, CDH15, SLC7A5, THAP3, ABCD4, HGH1,
TMSB10, MXD3, ERBB3, PCBD1, KDELR2, FBXO40, RPS27, PRKCG, PPARD, ELL, POU6F1, KRTAP5-9, GUCA1B, CAV3, C2orf72, RPS27A, MRM1, SLC25A10, ZHX3, MINK1, RRBP1, DOC2B, WDR62, SLC25A4, EVPL,
TPSG1, ATP13A1, CCIN, KRT3, GEMIN2, RPL19, TMEM39A, CYB561D2, MYCBP, PVT1, STMN1, SLC66A2, TMEM238L, DES, PFDN6, EMILIN2, HDAC11, H1-3, DDX6, ZNF639, SHMT1, HADH, CSF2, WDR55, LMAN2,
LOC441601, LGALS8, SRSF3, RPL13A, RNF146, EVI5, PMF1, BRF1, NFKB2, H4C6, IL17RC, PTPRJ, H4C2, LAP3, GALK1, ZIC4, NECTIN1, CHRD, ABCB8, CLN6, TMCO1, KCNQ4, TOLLIP, TNK1, OXT,
IRF2BP1, RTEL1, RRP1B, CACNA1B, ADAM19, IZUMO4, TAAR3P, SEC23IP, KRT8P12, CRYBG2, CCND3, PCDHGA9, SOCS7, SNX5, TRPV5, TARBP2, IGLV6-57, POLDIP2, DPY19L1P1, FASTK, SIGLEC8, WRAP53, SLC25A22, ST3GAL4, PKMYT1,
MBD3, LRAT, TMEM214, HAP1, ASB1, NUP133, TROAP, DNM1, CYREN, WSCD2, TUSC2, SPAG7, RNPEPL1, ITPK1, NOCT, CNNM1, JPH2, TMEM209, MDFI, SPDL1, MAD2L1, TFR2, SLC66A3, ACADS, TEX261

Set: WEE1 knockdown 96h HEPG2
